Organism: Homo sapiens
Source: Enrichr library LINCS L1000 Chem Pert
Set type: genes differentially expressed after treatment with a drug or compound
Resource: https://clue.io/

Up-regulated or higher (141):
AAGAB, ABCA1, ACO2, ADCY2, ADH5, AGER, AHCYL2, AKAP8L, AKIRIN2-AS1, ALDOB, AMT, AMZ2, ANGPTL2, ANKRA2, ANKRD10, ANKRD12, AP1M2, AP2S1, APEH, APOE, ARHGAP28, ARHGAP33, ARL2BP, ARL6IP1, ASB4,
ASRGL1, ATG9A, ATP11A, ATP2B3, AURKA, BABAM2, BBX, BCLAF1, BFSP2, BID, C11ORF48, C11orf71, C1QA, C1QB, CA6, CALM3, CAPZA2, CCDC59, CCL25, CCND1, CCND2, CD44, CD55, CD81, CD84,
CDC40, CDHR1, CEP97, CIAO3, CLN3, COL1A1, COPZ2, COQ8A, CPS1, CXCL8, DGCR11, DICER1, DKK3, DNAH9, DNAJC9, DNASE1L1, EP300, EPS8L1, ERLIN1, F8, FBXL12, FN1, GAS2, GLP2R, GYG2,
HADHA, HAUS5, HEBP1, HIRA, HNF4G, HOMER2, HSP90B1, INHBE, INTS3, ITGB3, JUN, KAT7, KHDRBS3, KHSRP, KXD1, LAP3, LMCD1, LYRM1, MAGEB2, MAP1A, MAP2K2, MEIS3P1, MELK, MPIG6B, MTMR7,
MVB12B, MYO1F, NABP1, NBR1, NCR3, NPBWR2, NR2F6, OR10H2, PHGDH, PKP3, PMP22, PMPCA, POLG2, PRCP, PRKAG2, PRY, PSMD9, PTK2B, RARB, RBMX, RFC2, RITA1, RNF24, SH3BP5, SLC27A3,
SNCA, SPATA6, ST3GAL6, STUM, STXBP2, TCERG1, TDP2, TFPI, TKFC, TRAF5, TRIM13, UBE2C, UBE3B, UBQLN2, UTP14A, VIPAS39

Down-regulated or lower (50):
- VAT1 (vesicle amine transport 1)
- DCAF8 (DDB1 and CUL4 associated factor 8)
- ASCL1 (achaete-scute family bHLH transcription factor 1)
- DAXX (death domain associated protein)
- MTCL1 (microtubule crosslinking factor 1)
- NUS1P3 (NUS1 pseudogene 3)
- KCNJ16 (potassium inwardly rectifying channel subfamily J member 16)
- COPB2 (coat protein complex I subunit beta 2)
- NALF2 (NALCN channel auxiliary factor 2)
- LHCGR (luteinizing hormone/choriogonadotropin receptor)
- IFT74 (intraflagellar transport 74)
- LINC01565 (long independently transcribed non-coding RNA 1565)
- FGF18 (fibroblast growth factor 18)
- CCDC33 (coiled-coil domain containing 33)
- GFPT1 (glutamine--fructose-6-phosphate transaminase 1)
- CCHCR1 (coiled-coil alpha-helical rod protein 1)
- CXCR5 (C-X-C motif chemokine receptor 5)
- GRM8 (glutamate metabotropic receptor 8)
- AGGF1 (angiogenic factor with G-patch and FHA domains 1)
- CRTAP (cartilage associated protein)
- AKT1 (AKT serine/threonine kinase 1)
- EIF1 (eukaryotic translation initiation factor 1)
- CHIC2 (cysteine rich hydrophobic domain 2)
- CACNA1A (calcium voltage-gated channel subunit alpha1 A)
- CLEC1B (C-type lectin domain family 1 member B)
- CDKN2D (cyclin dependent kinase inhibitor 2D)
- NRXN3 (neurexin 3)
- FFAR2 (free fatty acid receptor 2)
- IQGAP1 (IQ motif containing GTPase activating protein 1)
- EGFR (epidermal growth factor receptor)
- LOC100287483
- OXA1L (OXA1L mitochondrial inner membrane insertase)
- CHRNG (cholinergic receptor nicotinic gamma subunit)
- CCDC40 (coiled-coil domain 40 molecular ruler complex subunit)
- PDE4DIP (phosphodiesterase 4D interacting protein)
- BNIP3 (BCL2 interacting protein 3)
- EYA2 (EYA transcriptional coactivator and phosphatase 2)
- KIF14 (kinesin family member 14)
- DNAJC16 (DnaJ heat shock protein family (Hsp40) member C16)
- GUSBP11 (GUSB pseudogene 11)
- ASPH (aspartate beta-hydroxylase)
- PTPRK (protein tyrosine phosphatase receptor type K)
- H2BC5 (H2B clustered histone 5)
- COPS7B (COP9 signalosome subunit 7B)
- XBP1 (X-box binding protein 1)
- ITGA8 (integrin subunit alpha 8)
- WSB1 (WD repeat and SOCS box containing 1)
- ALDOA (aldolase, fructose-bisphosphate A)
- FRS3 (fibroblast growth factor receptor substrate 3)
- GPAA1 (glycosylphosphatidylinositol anchor attachment 1)

Gene set: CPC006 SW948 6H-chemistry 2804-10.0
